Organism: Homo sapiens
Source: Harmonizome dataset LINCS L1000 CMAP Chemical Perturbation Consensus Signatures
Set type: small molecule perturbation
Association: gene-small molecule associations by differential expression of gene following small molecule perturbation
Measurement: gene expression by L1000 assay

Increased expression (12):
E2F2, TGFBR2, AMHR2, FSHR, C3orf36, CCR7, S1PR1, AQP2, CIAO3, CHAT, AQP7, GATA3

Decreased expression (9):
GAPDH, DCUN1D4, ID4, NUP85, HMGCS1, EDNRA, ERG28, JPT1, ACOX1

Set: BRD-K23384658
